Organism: Homo sapiens
Source: Harmonizome dataset NIBR DRUG-seq U2OS MoA Box Gene Expression Profiles
Set type: drug perturbation
Association: gene-drug perturbation associations by differential expression of gene following drug perturbation
Measurement: gene expression by RNA-seq

Increased expression (10):
- NT5DC2 (5'-nucleotidase domain containing 2)
- MYL6B (myosin light chain 6B)
- RNASEK (ribonuclease K)
- RNPS1 (RNA binding protein with serine rich domain 1)
- RACK1 (receptor for activated C kinase 1)
- REXO5 (RNA exonuclease 5)
- CCT7 (chaperonin containing TCP1 subunit 7)
- RPN2 (ribophorin II)
- NNMT (nicotinamide N-methyltransferase)
- LAMC1 (laminin subunit gamma 1)

Decreased expression (48):
CLPTM1L, PMEPA1, TAGLN2, JPT1, TAGLN, HSPB1, AP2S1, PSMD3, BCL7C, ZNF740, SERPINE1, PCBP4, CAVIN1, MZT2A, ROMO1, PFDN6, BOP1, PTGES2, TPI1, UNC13D, SNRPB, MZT2B, CAPNS1, REXO2, TGM1,
SELENOM, DNAJB2, NPLOC4, ADRM1, DVL1, SLC3A2, RABAC1, ZYX, CCNI, EEF1A2, HMGA1, NHP2, MFAP2, PPP1R13L, EIF6, LOC112694756, PSMB6, GAPDH, BAD, NDUFA9, NDST1, CD151, HCFC1R1

Set: BD-01-RI07_1uM
Dose=1uM, Src kinase inhibitor PP2, Src Kinase Inhibitors targeting FYN, HCK, SRC (Novartis, 4878)
Link: https://pubchem.ncbi.nlm.nih.gov/compound/4878
